Organism: Homo sapiens
Source: Harmonizome dataset Tahoe Therapeutics Tahoe 100M Perturbation Atlas
Set type: drug perturbation
Association: gene-drug perturbation associations by differential expression of gene following drug perturbation
Measurement: gene expression by RNA-seq

Increased expression (100):
- AHNAK (AHNAK nucleoprotein)
- FN1 (fibronectin 1)
- MYH9 (myosin heavy chain 9)
- ERRFI1 (ERBB receptor feedback inhibitor 1)
- COL6A3 (collagen type VI alpha 3 chain)
- PRELID2 (PRELI domain containing 2)
- CD44 (CD44 molecule (IN blood group))
- COL5A1 (collagen type V alpha 1 chain)
- ENO1 (enolase 1)
- HIP1 (huntingtin interacting protein 1)
- FNDC3B (fibronectin type III domain containing 3B)
- HMGA2 (high mobility group AT-hook 2)
- MACF1 (microtubule actin crosslinking factor 1)
- KYNU (kynureninase)
- AKAP12 (A-kinase anchoring protein 12)
- PLOD2 (procollagen-lysine,2-oxoglutarate 5-dioxygenase 2)
- COL7A1 (collagen type VII alpha 1 chain)
- BNIP3 (BCL2 interacting protein 3)
- VIM (vimentin)
- ANXA2 (annexin A2)
- GLIS3 (GLIS family zinc finger 3)
- FAM20C (FAM20C golgi associated secretory pathway kinase)
- MYOF (myoferlin)
- ALK (ALK receptor tyrosine kinase)
- HIPK2 (homeodomain interacting protein kinase 2)
- ASPH (aspartate beta-hydroxylase)
- ATP2B1 (ATPase plasma membrane Ca2+ transporting 1)
- MICAL2 (microtubule associated monooxygenase, calponin and LIM domain containing 2)
- CDH11 (cadherin 11)
- ITGA2 (integrin subunit alpha 2)
- PPFIBP1 (PPFIB scaffold protein 1)
- OGA (O-GlcNAcase)
- GSE1 (Gse1 coiled-coil protein)
- DCBLD2 (discoidin, CUB and LCCL domain containing 2)
- TIMP3 (TIMP metallopeptidase inhibitor 3)
- SERPINE1 (serpin family E member 1)
- RUNX1 (RUNX family transcription factor 1)
- FLNA (filamin A)
- MCL1 (MCL1 apoptosis regulator, BCL2 family member)
- ABLIM3 (actin binding LIM protein family member 3)
- MAP4K4 (mitogen-activated protein kinase kinase kinase kinase 4)
- THBS1 (thrombospondin 1)
- IGFBP5 (insulin like growth factor binding protein 5)
- VEGFC (vascular endothelial growth factor C)
- LRRFIP1 (LRR binding FLII interacting protein 1)
- PTPN14 (protein tyrosine phosphatase non-receptor type 14)
- DNAH11 (dynein axonemal heavy chain 11)
- MMAB (metabolism of cobalamin associated B)
- ETS1 (ETS proto-oncogene 1, transcription factor)
- NRXN3 (neurexin 3)
- SHB (SH2 domain containing adaptor protein B)
- EXT1 (exostosin glycosyltransferase 1)
- AGAP1 (ArfGAP with GTPase domain, ankyrin repeat and PH domain 1)
- TOP1 (DNA topoisomerase I)
- NAV1 (neuron navigator 1)
- MYL6 (myosin light chain 6)
- PTK2 (protein tyrosine kinase 2)
- SPTBN1 (spectrin beta, non-erythrocytic 1)
- PRSS23 (serine protease 23)
- FBXL7 (F-box and leucine rich repeat protein 7)
- ERC2 (ELKS/RAB6-interacting/CAST family member 2)
- NR3C1 (nuclear receptor subfamily 3 group C member 1)
- KMT2C (lysine methyltransferase 2C)
- PTPRM (protein tyrosine phosphatase receptor type M)
- TNS3 (tensin 3)
- GBE1 (1,4-alpha-glucan branching enzyme 1)
- TRIO (trio Rho guanine nucleotide exchange factor)
- HSP90AA1 (heat shock protein 90 alpha family class A member 1)
- PALM2AKAP2 (PALM2 and AKAP2 fusion)
- NIBAN2 (niban apoptosis regulator 2)
- PLEC (plectin)
- PTPN1 (protein tyrosine phosphatase non-receptor type 1)
- SDC4 (syndecan 4)
- ABL1 (ABL proto-oncogene 1, non-receptor tyrosine kinase)
- TPM3 (tropomyosin 3)
- INTS6 (integrator complex subunit 6)
- TNIP1 (TNFAIP3 interacting protein 1)
- ARID5B (AT-rich interaction domain 5B)
- ITGAV (integrin subunit alpha V)
- EGFR (epidermal growth factor receptor)
- ATXN1 (ataxin 1)
- FAM13A (family with sequence similarity 13 member A)
- CLIP2 (CAP-Gly domain containing linker protein 2)
- ACTN4 (actinin alpha 4)
- NFE2L1 (NFE2 like bZIP transcription factor 1)
- PMEPA1 (prostate transmembrane protein, androgen induced 1)
- TRIOBP (TRIO and F-actin binding protein)
- HSPA8 (heat shock protein family A (Hsp70) member 8)
- MTERF1 (mitochondrial transcription termination factor 1)
- HIF1A (hypoxia inducible factor 1 subunit alpha)
- ZNF608 (zinc finger protein 608)
- MYO10 (myosin X)
- DST (dystonin)
- ANXA5 (annexin A5)
- RPL3 (ribosomal protein L3)
- RBMS1 (RNA binding motif single stranded interacting protein 1)
- TMSB4X (thymosin beta 4 X-linked)
- ANKRD12 (ankyrin repeat domain 12)
- MRTFA (myocardin related transcription factor A)
- ROBO1 (roundabout guidance receptor 1)

Decreased expression (100):
SPARC COL1A2 COL1A1 IGFBP3 LOX CXCL8 HLA-B TGFBI HLA-C HSP90B1 PDIA3 COL6A1 GOLGA4 CYP1B1 B2M EGR1 AP3B1 COL5A2 ZC3HAV1 FTL TOP2A CALU CCNI NDRG1 TMSB10
TTC3 HLA-A SLC38A2 ARL6IP1 NOP58 GAPDH HSPA5 LMAN1 PLCB4 STC1 VDAC1 MMP14 CDK6 H3-3B HYCC1 TUBA1B GARS1 RAB1A CD99 IGFBP7 CTSD PLAUR MAP1LC3B DIAPH3 PTP4A2
DLG1 ADAMTS6 CENPF COL3A1 TAX1BP1 ERO1A GNAS SLC2A3 RICTOR COPA THY1 TMEM41B ITCH TMEM165 PTN KMT2E TMED9 THOC2 IARS1 HP1BP3 HM13 P4HA1 CENPE DKK3 SCARB2
NUCKS1 RLF CD109 RPL34 S100A10 PRRC1 TPT1 TMEM167A NUSAP1 PHLDA1 TNNC1 MT2A ACBD3 RSAD2 FUS ZFHX3 FBN1 RAB7A SCD OSBP MYADM NABP1 LAMB3 MARCHF6 ESCO1

Set: Gallic acid_SW 1088
Gallic acid perturbation in SW 1088 cell line (Tahoe Therapeutics)
